Genes Up-Regulated In Microglia Vs Macrophages PMID28671693
Homo sapiens, Enrichr library HDSigDB Human 2021

Study: PMID:28671693
Set type: gene signatures collected for Huntington's disease research
Resource: https://www.hdinhd.org/

Genes (526):
AASS, ABCB4, ABCC4, ABCG1, ACKR2, ACSM5, ACY3, ADAM11, ADAMTS10, ADAMTS17, ADCY6, ADGRF3, ADGRG1, ADGRG5, ADRB1, ADRB2, ADSS1, AGAP1, AGBL3, AGER, AHDC1, ALPK3, AMOT, AMOTL1, APBB1IP,
APCDD1, ARHGAP20, ARHGAP23, ARHGAP24, ARHGAP33, ARHGAP42, ARHGEF37, ARL10, ARMCX2, ARMCX4, ARMH4, ARRDC5, ASIC3, ASPNAT, ATP13A4, ATP6V1G2, AUTS2, AXIN2, AXL, AZIN2, BAIAP3, BANK1, BCL9L, BCO2, BHLHE41,
BICRA, BIK, BIN1, BLNK, BMPR1A, BNIPL, BUB1B-PAK6, C1QTNF3, C3, C4A, C4B, C4B_2, CA8, CABP4, CABYR, CACNA1A, CACNA1D, CACNB4, CAND2, CARD11, CATSPER2, CBARP, CBFA2T3, CC2D2B, CCDC136,
CCDC180, CCDC183, CCDC40, CCDC73, CCND1, CD69, CD7, CDC14B, CDC14C, CDH13, CDH26, CECR2, CELSR2, CEP112, CFAP161, CH25H, CHADL, CHD5, CHD7, CHIC1, CHST5, CHST6, CITED4, CLCN2, CLEC18A,
CLEC18B, CLEC18C, CNKSR3, CNTNAP1, COL15A1, COL18A1, CORO6, CRACDL, CROCC, CSGALNACT1, CTTNBP2, CX3CR1, DAB2IP, DACT1, DACT3, DCHS1, DCST2, DENND3, DEPTOR, DERL3, DGKA, DIP2C, DLC1, DLEC1, DLG2,
DLGAP3, DMD, DMPK, DNAJA4, DOCK4, DOCK6, DOK4, DPF3, DSE, DSEL, DTNA, DTX3, DUSP1, ECHDC2, EFEMP2, EFNB2, EGFL8, EGR1, EGR3, ELAPOR1, ELMO1, EMID1, EML5, ENPP1, EPB41L2,
EPB41L5, EPHA2, EPHB3, EPHX3, EPN2, EXPH5, F2RL1, FAM222A, FAM53A, FCGBP, FFAR3, FFAR4, FHAD1, FN3K, FNBP1L, FOLR2, FOLR3, FOSB, FOXP2, FRMD4A, FSBP, FSCN1, FZD8, GAL3ST4, GAMT,
GAREM1, GAREM2, GARNL3, GAS6, GASK1A, GDF11, GDF9, GDPD3, GHRL, GLDN, GLIS3, GNG7, GPC2, GPR137C, GPR42, GPR85, GPRASP1, GRIK5, GSTM2, GUCY1A1, H2BC13, H2BC18, H3C13, H3C14, H3C15,
HAVCR1, HECTD2, HIP1R, HIVEP3, HPGDS, HR, HS3ST4, HSD17B3, HSPA1A, HSPA1B, HSPA2, HTRA1, ID1, IFI44L, IGSF10, IKZF2, INKA1, IPCEF1, IQCN, IRAG1, IRGM, ITIH4, ITM2C, JAG2, JAKMIP3,
JAM3, KAT2A, KCNA6, KCNC3, KCND1, KCNQ5, KHDRBS2, KHDRBS3, KIF21B, KIF26B, KIF3C, KLF12, KLF2, LAMA5, LARGE1, LBH, LEKR1, LIPC, LIPG, LMO7, LMTK3, LOXL2, LPAR5, LRFN1, LRFN3,
LRIG1, LRP6, LRRC4, LRRC43, LRRC49, LRRK1, LTBP3, LTC4S, MACROD2, MAGI1, MAGI3, MANSC1, MAP3K9, MAP9, MAPK10, MARCHF3, MAST3, MCF2, MED12L, MEF2C, MEST, METTL27, MFAP3L, MICOS10-NBL1, MICU3,
MIR191, MIR29B2, MIR365B, MLF1, MLXIPL, MMP11, MOCOS, MTCL1, MTHFD1L, MTUS1, MVB12B, MYBL1, MYCBPAP, MYH7B, MYLIP, MYORG, NAALADL2, NBEA, NBL1, NCOR2, NEB, NECTIN3, NEIL1, NEK10, NEO1,
NFATC2, NFIA, NFIC, NKAPL, NKD1, NKX3-1, NLGN2, NLRP1, NPR2, NPTXR, NR3C2, NUP62CL, NXN, NYNRIN, OBSL1, ODAD1, ODAD3, OLFML3, OSBPL6, P2RY12, P2RY13, P3H2, P3H3, PABPC1L, PADI1,
PAK6, PALD1, PARD3B, PCBP3, PCDH12, PCDH9, PCDHGA11, PCDHGA4, PCDHGA6, PCDHGA7, PCDHGA9, PCDHGB2, PCDHGB4, PCDHGB6, PCDHGB7, PCDHGB8P, PCDHGC4, PCDHGC5, PCED1B, PCNX2, PDE1C, PDGFB, PGGHG, PGM5, PIK3C2B,
PIP5K1B, PITPNM2, PLAG1, PLCG1, PLD4, PLEKHA6, PLEKHG5, PLK2, PLPP1, PLVAP, PLXDC1, PMEPA1, PNMA3, POU2F2, POU6F1, PPFIA4, PPM1J, PPP1R13B, PPP1R13L, PRKCZ, PRKN, PROM2, PRORSD1P, PRR12, PSRC1,
PTCH1, PTPN14, PTPRN2, PTPRU, PTTG1, PTTG2, PTTG3P, RAB11FIP5, RAB3IL1, RAPGEF4, RASAL3, RASGEF1C, RASSF8, RGL3, RGMB, RGS1, RGS16, RHBDF2, RHOB, RIC3, RNASE2, RNASE3, RNF157, ROBO3, RPS6KL1,
RTKN, RTTN, RUNDC3A, RUNX2, RYR1, SAP25, SAPCD1, SCIN, SCN1B, SCNN1A, SEC61A2, SEMA4D, SEMA6C, SERHL, SERHL2, SERPINB9, SERPING1, SETBP1, SEZ6L, SFMBT2, SFXN2, SGSM1, SH2D6, SHE, SHISAL2A,
SIGLEC10, SIGLEC11, SIGLEC14, SIGLEC16, SIGLEC5, SKI, SLC15A2, SLC22A23, SLC25A4, SLC2A5, SLC4A5, SLC9A5, SMAD3, SMAD6, SMAGP, SMARCA1, SMIM5, SMO, SNAI1, SNPH, SNX22, SORL1, SP2, SPAG16, SPATA6,
SPNS2, SPNS3, SPRY1, SPTLC3, SRGAP1, SRGAP2, SRRM2, SSPOP, ST6GAL1, ST6GALNAC3, STAMBPL1, STARD9, STK31, STK32B, STPG1, STRC, STRCP1, SUSD3, SYCP2L, SYT6, TAL1, TANC1, TENM4, TET1, TEX9,
TG, TGM1, TJP1, TLN2, TLR3, TMCC2, TMEM119, TMEM156, TMEM169, TMEM25, TMEM86B, TMEM8B, TMOD1, TNFRSF25, TNRC18, TPH1, TRIM36, TRIM45, TRO, TRPC1, TSPOAP1, UNC5B, UNC79, USP43, USP53,
VIPR1, WASF3, WBP2NL, WDR97, WNT2B, WNT5A, XKR6, YY2, ZDBF2, ZDHHC11, ZDHHC11B, ZEB1, ZFHX3, ZFP36, ZFP37, ZMYND10, ZNF385C, ZNF469, ZNF483, ZNF507, ZNF575, ZNF608, ZNF618, ZNF703, ZNF711,
ZNF846
